Genes Down-Regulated In Expression In Quadriceps Muscle Of HSALR 41 Myotonic Dystrophy Mice (MOE430A Array) GSE14691
Homo sapiens, Enrichr library HDSigDB Human 2021

Study: GSE14691
Set type: gene signatures collected for Huntington's disease research
Resource: https://www.hdinhd.org/

Genes (282):
ABCB1, ABCC5, ACAD11, ACTB, ACTC1, ACTN1, ACTN4, ACTR10, ACVR2A, ACYP1, ADAMTS1, ADGRL4, ADHFE1, AFF4, AGTPBP1, AHR, AK4, AK4P3, AKAP12, AKIRIN1, ANKRD44, APCDD1, APH1A, APLNR, APPL2,
AQP1, ARAP3, ARHGAP5, ATMIN, ATXN2, B2M, B3GALNT2, BCAR3, BICD2, BNIP3L, BRWD1, BTG1, BZW1, CALCRL, CALD1, CASP12, CAV1, CAV2, CAVIN2, CBR1, CCND1, CCND2, CCNH, CCNL2, CD274,
CDC42EP3, CDH4, CDH5, CDKN2C, CELF2, CEP68, CERT1, CHM, CLCN1, CLEC14A, CLU, CNOT6L, COL4A5, CORO6, CP, CRHR2, CRIM1, CSNK2A2, CSTF2, CTSB, CYB5A, DDX18, DENND4C, DKK3, DOCK9,
DRAM1, DTNA, EBF1, EBF3, EHD2, ELOVL5, ENG, ENPP5, ERCC6L2, ERGIC2, ETS1, EXOC6, FABP4, FAM43A, FLT1, FSCN1, GBP1, GBP2, GBP3, GBP4, GBP7, GDAP1, GGTA1, GIMAP4, GJC1,
GNPTAB, GPR137B, GRB10, GREM2, GSTM1, GSTM2, GSTM5, HIBCH, HIPK2, HNRNPDL, HOXA10, HOXC8, HTRA1, ICAM2, IGFBP5, IGFBP7, IGHM, IRF1, IRGM, ISOC1, ITGA6, ITPRID2, ITSN1, JADE1, KANK3,
KCNAB1, KCNB1, KCNJ8, KDM2B, KIF2A, KITLG, KMT5B, LAPTM4B, LASP1, LGALS9, LGALS9B, LGALS9C, LMBR1, LMO4, LTA4H, LUC7L2, LYN, MACIR, MACROD2, MAP3K12, MAP3K3, MAPK9, MARCHF7, MARCKS, MED12,
MIB1, MMD, MPST, MPZ, MTAP, MVB12B, MXD4, MYH11, MYL9, MYLK, MYO1C, NDRG1, NOTCH3, NPHP3, NPR2, NR1H2, NR2F1, NR2F2, NRP1, NUDT6, ORC4, ORMDL1, PABIR1, PALMD, PCBP2,
PCM1, PDE4B, PDE7A, PDGFRB, PDLIM7, PDXP, PFKFB3, PIP5K1A, PITX2, PJA1, PLA2G7, PLP1, PPP1CB, PPP1R1A, PRKACB, PRKCE, PSMF1, PSTK, PTP4A1, QSER1, RALA, RAMP2, RASA1, RASGRP2, RBM28,
RBM39, RBPMS, REEP3, RETSAT, RFLNB, RGS4, RGS5, RMDN1, ROBO4, ROCK1, ROCK2, RXRG, SASH1, SCAF8, SCARB1, SERF1A, SERF1B, SF3B1, SH3KBP1, SHANK3, SHE, SIX2, SLC15A5, SLC16A3, SLC28A2,
SLC38A4, SMC4, SORT1, SOX17, SOX7, SPARC, SPARCL1, SPRED2, SPTAN1, SRSF6, SSX2IP, ST3GAL2, STEAP4, STXBP4, STYX, SULT1A1, SULT1A2, SULT1A3, SULT1A4, SVBP, TAGLN, TCF15, TECPR1, THOC1, TIA1,
TIAM1, TIMP4, TINAGL1, TJP1, TMED5, TMEM123, TMEM135, TMOD3, TMPO, TNFAIP2, TNS1, TPM1, TRIP12, TSPAN14, TST, TXNL1, UBE2I, UBP1, UCKL1, VAMP1, VASP, VPS37A, WWC2, YWHAQ, YWHAZ,
ZBTB7B, ZFHX3, ZMYND11, ZNF275, ZNF280D, ZNF451, ZNRF2
